Perturbed factor: CCAR2 (DataSet_02_86)
Species: Homo sapiens
Database: KnockTF
Method: differential expression after knockdown or knockout of a transcription factor or cofactor; direction is not given

Most changed genes, in the source's order (500):
RAB27B, STAG3, GUCY2C, DCT, BMPER, PHACTR1, ARHGAP31, LRTM2, GNAO1, SELPLG, ANKRD53, MYO1F, CNTN1, FGD5, HTR3B, NAV3, LAMC2, PLCD4, DNAI3, SPATA31J1, CHST5, ST18, SCN2B, CARD11, IQSEC2,
CNGB1, TIGD7, TTC22, PTGS1, NRG1, CHRDL2, SSPN, CPM, BEND6, HBA1, LBP, KRT37, FADS6, SGSM1, EPSTI1, HLA-DOA, SPINK5, DOCK10, ABCA6, DOK7, HOXB7, KCNK7, SYNPR, SELE, IL2RB,
KCNQ4, ZSCAN10, HEATR4, ARHGAP23, ADORA1, TSTD1, FSTL5, IL27, CDH10, COL11A1, OLFML2B, CD300C, C11orf86, ANGPTL3, GP2, SIDT1, FGFBP2, DUOX2, H2AC15, RETREG1, SHD, TNF, TCF24, PRR5L, OSBPL5,
IL12RB1, ATP1A3, PDE8B, TMPRSS4, SLC24A4, PCDHA9, LOC100133920, TUBA4B, CCDC81, ACTL6B, WT1, PRSS30P, CYTH4, ITGAM, MYO1H, PKHD1L1, WIPF1, PRAM1, CASQ1, S100A9, TRAF3IP3, TLL2, COL12A1, PROM2, JAKMIP2,
RP1L1, LRRK2, KEL, NCAM1, FCRLB, KCNAB1, KRT42P, RASL12, DNAH12, SCUBE2, ZNF630, LAIR2, LILRA2, CCRL2, PXDN, GUCA2A, VGLL3, IL4I1, PLA2G2A, IYD, PIP5KL1, TNFRSF1B, GJA3, FGF2, ZNF804A,
GRAMD2A, ARSJ, GCGR, MAGEA9B, ECSCR, RSPH10B2, FGF9, CYP2C8, CYP1A2, SLC35E4, DUOXA1, SCN4A, LEKR1, IMMP1L, BATF3, EPB41L4A, PODNL1, RNF112, ARL14, DAAM2, TNFRSF11B, TMEM92, TPK1, HSPB6, ITK,
TM4SF18, KRT38, ZNF354C, SSC5D, ZNF534, SEPTIN3, CD33, CD8B, TNNT3, UGT1A3, HOXC6, NHLH1, GAP43, GARIN2, MITF, PKD2L1, DNMT3L, CD52, MYH7, ENOX1, RLBP1, IGFN1, GFI1B, KCNK6, MYBPH,
GREB1L, EPHB1, NSD1, COL14A1, B3GNT4, KRT13, CD3D, HHATL, DNAH10, GAST, GBA3, GFPT2, EGFL7, MIA, RAPGEF3, TENT5C, PSORS1C3, BCL2A1, S100A2, RGS17, SLC8A3, SPEF1, ESRP1, SGCA, TRIM67,
CRISPLD1, ATP8A2, DSG1, IFI44L, ESR2, AQP10, GOLGA7B, NPTX1, MCTP1, GPR156, PCDHGA9, EGF, CHRNA9, JSRP1, CTLA4, PSG7, AKR1B10, WNT5B, FMOD, RPPH1, SCTR, COL5A1, MYO7B, PSG11, ITGB3,
CDC42EP5, WNT7B, PLA2G1B, GPD2, FER1L5, LRRC8C-DT, DCST2, FAM89A, MMP25, ACTN2, CYP26A1, SLC34A1, MYCN, B4GALNT2, FUT9, AMIGO3, CIITA, LCN2, FAM151A, TBC1D26, H2AC20, CYP4B1, TAGLN3, LHFPL5, SUGT1P3,
C1QTNF5, SHISA4, SYCE1L, ABCA10, DPYSL5, PDCD1, LOC339807, SERF1A, ARHGDIB, ANKRD24, FAM99A, TDH, TFF1, METTL27, EREG, PLA1A, GIP, ACR, B3GNT5, RGS20, AGR2, CELF2, SDK2, IPCEF1, RPH3A,
SLC1A1, NPR3, APC2, PREX1, SACK1C, SOX15, NCAN, GATA5, PDE6A, STAC, GPR61, COL6A3, SCN3B, CLEC2L, CECR7, USP51, PCDHGA8, DUOXA2, TANC2, NCALD, UGT1A6, SLC39A8, KIF17, TLR1, PLEK2,
MYLK3, FASLG, CNDP1, TSSK4, C19orf33, GNRH2, MMP7, ANKK1, CATSPERE, CCDC198, PELI2, APOBEC3H, TTLL6, P2RY6, VNN1, SLC26A9, FOXP3, FOXH1, POM121L9P, MFSD2B, MMRN2, DISP2, MSMP, ELOVL4, CFAP157,
RASA3, POLR2J2, TIAM1, MYCBPAP, TMOD4, FXYD7, TWIST2, PLAC8L1, COL6A2, SPOCK1, SLC67A1-AS, SYCP2, IL18R1, FAM131C, CEACAM22P, TBC1D29P, LIPE, LAMB4, VNN3P, PLEKHG1, FLNC, HTR2B, TMEM132B, ANO4, FGF19,
SOHLH1, MAP1A, NIBAN3, SLCO2A1, CSF1R, CALHM1, DNM3, ZDHHC19, FAM78B, DNAH5, HOXC9, SBK2, CFAP144, IL31RA, LOC401127, PNMA2, VGF, BNIPL, CFAP65, TULP2, TRIM7, FBXL22, CKMT1A, ETV1, THSD7A,
TLX1, ESPNL, GRIP2, RASGRP3, DNAAF8, HCLS1, KLRC3, PDZRN3, JOSD2, RHCG, IL20RB, ODAD3, ADPRHL1, PDIA2, PPP1R1B, JCAD, CD207, ENKUR, FSD1, RASL11B, GPBAR1, OR2H1, AKR1B15, CPA4, GBP3,
SLC26A4, NEURL3, BST1, KLHL4, OBP2A, C5orf46, PRRG2, COL4A2, ARHGAP24, ZFYVE28, UNC13A, FAM177B, RAC2, HAP1, TMEM63C, FAM13C, KLKB1, TIE1, NCKAP5, CARD16, SYCE2, CCN6, SYS1-DBNDD2, LIMS3, ALDH1A2,
FHL1, CHRNA3, LRP2, IGFALS, GATA1, POU6F2, PRUNE2, MAK, DNAI7, TTLL9, LRRIQ1, LMX1B, CCN3, ITGB7, CACNA1B, PLCH2, THRSP, RAB3C, FRMD1, CEP170P1, CACHD1, KCNJ9, PRKCB, CCDC110, CD34,
CMKLR1, NRIP3, EGR3, B3GALT5, SERINC4, LSAMP, IRS2, SELL, CTAGE1, MPP3, ADCY3, CCDC136, CLIP4, KISS1R, SNORA71A, S100A3, MATN2, SLC4A3, ALG1L1P, LRAT, HOXA10, ADAMTS1, DOCK8, RDM1, SNCG,
ZMYND10, TP53AIP1, PRSS22, SRL, UGT1A1, PAG1, SRGN, MED12L, ATP2B2, TEX14, PRR19, PRKN, GPRC5B, MUC20, CAPN8, BAIAP3, STOX2, ZNF880, FXYD1, CNFN, ASPDH, PATL2, PLA2G4B, TRIM54, NOSTRIN
